Gene set: CPC014 HCC515 6H-BRD-K01436366-10.0
Species: Homo sapiens
Database: Enrichr library LINCS L1000 Chem Pert
Set type: genes differentially expressed after treatment with a drug or compound
Resource: https://clue.io/

Up-regulated or higher (117):
- ABI2 (abl interactor 2)
- HIGD1B (HIG1 hypoxia inducible domain family member 1B)
- CXCR3 (C-X-C motif chemokine receptor 3)
- GNB5 (G protein subunit beta 5)
- C5 (complement C5)
- NR0B1 (nuclear receptor subfamily 0 group B member 1)
- SKP1 (S-phase kinase associated protein 1)
- FAH (fumarylacetoacetate hydrolase)
- SZRD1 (SUZ RNA binding domain containing 1)
- ALPK1 (alpha kinase 1)
- JUN (Jun proto-oncogene, AP-1 transcription factor subunit)
- DNAH3 (dynein axonemal heavy chain 3)
- GJB3 (gap junction protein beta 3)
- SLC27A3 (solute carrier family 27 member 3)
- RAB27A (RAB27A, member RAS oncogene family)
- CAMK2B (calcium/calmodulin dependent protein kinase II beta)
- CCDC59 (coiled-coil domain containing 59)
- PROM1 (prominin 1)
- AHCYL2 (adenosylhomocysteinase like 2)
- MEIS3P1 (Meis homeobox 3 pseudogene 1)
- GNAQ (G protein subunit alpha q)
- ATP2B3 (ATPase plasma membrane Ca2+ transporting 3)
- ALMS1 (ALMS1 centrosome and basal body associated protein)
- ITGB5 (integrin subunit beta 5)
- NOX5 (NADPH oxidase 5)
- INKA2 (inka box actin regulator 2)
- ARHGAP28 (Rho GTPase activating protein 28)
- RAI14 (retinoic acid induced 14)
- CSNK1G1 (casein kinase 1 gamma 1)
- IL22RA1 (interleukin 22 receptor subunit alpha 1)
- C1orf116 (chromosome 1 open reading frame 116)
- ZNF821 (zinc finger protein 821)
- NCR3 (natural cytotoxicity triggering receptor 3)
- ITGB4 (integrin subunit beta 4)
- ALDH7A1 (aldehyde dehydrogenase 7 family member A1)
- C11orf71 (chromosome 11 open reading frame 71)
- ELF5 (E74 like ETS transcription factor 5)
- NOX4 (NADPH oxidase 4)
- C2orf68 (chromosome 2 open reading frame 68)
- CCR1 (C-C motif chemokine receptor 1)
- CYREN (cell cycle regulator of NHEJ)
- DNASE1L3 (deoxyribonuclease 1L3)
- BCL7C (BAF chromatin remodeling complex subunit BCL7C)
- NR0B2 (nuclear receptor subfamily 0 group B member 2)
- DNAAF11 (dynein axonemal assembly factor 11)
- FAM174C (family with sequence similarity 174 member C)
- ATOSB (atos homolog B)
- CHRDL1 (chordin like 1)
- NPHS1 (NPHS1 adhesion molecule, nephrin)
- HUS1 (HUS1 checkpoint clamp component)
- P4HA2 (prolyl 4-hydroxylase subunit alpha 2)
- ACTL8 (actin like 8)
- XK (X-linked Kx blood group antigen, Kell and VPS13A binding protein)
- CALD1 (caldesmon 1)
- CRISP1 (cysteine rich secretory protein 1)
- CHMP4A (charged multivesicular body protein 4A)
- UBE2C (ubiquitin conjugating enzyme E2 C)
- ZNF91 (zinc finger protein 91)
- DDB2 (damage specific DNA binding protein 2)
- LAMP2 (lysosome associated membrane protein 2)
- APMAP (adipocyte plasma membrane associated protein)
- CDS2 (CDP-diacylglycerol synthase 2)
- TAF1A (TATA-box binding protein associated factor, RNA polymerase I subunit A)
- APBB2 (amyloid beta precursor protein binding family B member 2)
- GOLGA1 (golgin A1)
- ATF7IP (activating transcription factor 7 interacting protein)
- PRCP (prolylcarboxypeptidase)
- EPB41L2 (erythrocyte membrane protein band 4.1 like 2)
- CCL17 (C-C motif chemokine ligand 17)
- LOC100287387 (uncharacterized LOC100287387)
- MAP2K2 (mitogen-activated protein kinase kinase 2)
- TCF12 (transcription factor 12)
- ACAN (aggrecan)
- PNP (purine nucleoside phosphorylase)
- ACO2 (aconitase 2)
- F10 (coagulation factor X)
- ALG8 (ALG8 alpha-1,3-glucosyltransferase)
- CALU (calumenin)
- RASL12 (RAS like family 12)
- APOE (apolipoprotein E)
- CA12 (carbonic anhydrase 12)
- MELK (maternal embryonic leucine zipper kinase)
- ZNF586 (zinc finger protein 586)
- CCND2 (cyclin D2)
- SHTN1 (shootin 1)
- CORO1A (coronin 1A)
- DBH (dopamine beta-hydroxylase)
- ZNF83 (zinc finger protein 83)
- BCLAF1 (BCL2 associated transcription factor 1)
- IGHM (immunoglobulin heavy constant mu)
- CEP104 (centrosomal protein 104)
- HSPH1 (heat shock protein family H (Hsp110) member 1)
- ANKRD26 (ankyrin repeat domain 26)
- CDC42 (cell division cycle 42)
- ZKSCAN5 (zinc finger with KRAB and SCAN domains 5)
- DICER1 (dicer 1, ribonuclease III)
- EML3 (EMAP like 3)
- GZMH (granzyme H)
- ACTB (actin beta)
- CTBP2 (C-terminal binding protein 2)
- UTP14A (UTP14A small subunit processome component)
- CFH (complement factor H)
- HNRNPA3 (heterogeneous nuclear ribonucleoprotein A3)
- NBR1 (NBR1 autophagy cargo receptor)
- CAPN10 (calpain 10)
- EGFR (epidermal growth factor receptor)
- TLCD3A (TLC domain containing 3A)
- PTGES (prostaglandin E synthase)
- NFIB (nuclear factor I B)
- EI24 (EI24 autophagy associated transmembrane protein)
- ODR4 (odr-4 GPCR localization factor homolog)
- GPER1 (G protein-coupled estrogen receptor 1)
- RAD50 (RAD50 double strand break repair protein)
- DOCK6 (dedicator of cytokinesis 6)
- GCFC2 (GC-rich sequence DNA-binding factor 2)
- DHRS2 (dehydrogenase/reductase 2)
- ZNF862 (zinc finger protein 862)

Down-regulated or lower (74):
ABCE1 ACHE ACTL7A ADM AGK AKR1C1 APEH APOA1 AQP1 ARAP2 AREG ARHGEF17 ARHGEF40 ASMT ATP6V0E1 ATP6V1C1 ATRAID AXIN1 B3GALT1 CACNA1I CALY CASKIN2 CASP10 CASP3 CD6
CDK10 CERS4 CISD1 CLN3 CNDP2 COL19A1 CRYGB CRYZ CTDP1 DAXX DMAC2L DSP ELK4 EMC7 ERAP1 ERG28 EXT1 EYA2 FAM149B1 GAPDH GJD2 GLRX GNL2 GNPDA1 HDLBP
ITGB3 JMJD6 KIF14 LDB3 MTCL1 NALF2 NOLC1 NR1H2 NR2F6 PCM1 PHKB PPP2R5D RAP1GAP SH3BP5 SMNDC1 SSTR3 TDRD3 TIMM9 TP53BP1 USP14 ZNF669 ZRSR2 ZSCAN12 ZYX
